Organism: Homo sapiens
Source: Harmonizome dataset Tahoe Therapeutics Tahoe 100M Perturbation Atlas
Set type: drug perturbation
Association: gene-drug perturbation associations by differential expression of gene following drug perturbation
Measurement: gene expression by RNA-seq

Increased expression (100):
SPARC SERPINE1 VEGFA FN1 HSP90AA1 LDHA HSP90AB1 IGFBP7 MAP1B MT2A EDIL3 ITGA2 VIM BNIP3L FTH1 PABPC1 ENO1 MBNL1 SPOCK1 VMP1 TOP2A PKM EGR1 CYB5R3 MSN
AXL EIF4G2 ALCAM HYOU1 TFPI MYADM ZC3HAV1 PDIA3 ADAM9 ATP13A3 SON PFN1 HDAC9 HMGA2 B2M ARHGAP29 PLOD2 VCAN PCBP2 CD44 IFI6 KMT2E PSME4 LOX UACA
SAMD9 AKAP9 DSTN UBA6 P4HB TIMP1 CALM1 NFE2L1 ADAM17 CSDE1 STAT1 TPM3 HMGA1 EIF4G1 TPI1 PICALM FOSL1 KDELR1 WWTR1 SQLE BBX SREK1 MAP4K4 PHLDA1 SLC4A7
UAP1 TMF1 TAGLN2 FLNA TXNRD1 MIER1 SPAG9 POTEF PERP PRRC2C SRRM2 CCNL1 MKI67 PGM3 PPFIBP1 SPTBN1 ZFP36L1 PPP3CA JAG1 SMC4 PDIA6 WASF2 RPS3 TUBA1B PPP1R12A

Decreased expression (100):
IGFBP3 COL1A1 HSPA5 GAPDH IER3 HSP90B1 CXCL8 CDH13 RPL35A COL5A1 AHNAK LOXL2 ACTG1 CADM1 TIMP3 NDRG1 TMEM158 F3 FBN1 TPT1 COL6A3 EXT1 EIF1 RRBP1 HLA-B
S100A10 KCNMA1 UBC JARID2 CAVIN1 TM4SF1 P4HA2 RPS8 TPM4 RPL34 GNAS NAMPT MARCKS GNB1 TMSB4X LMAN1 COL7A1 RPS6 CANX SLC5A3 PJA2 ITPR1 SLC39A14 COL3A1 GBE1
COL1A2 TRPS1 RPL8 CALU SUPT3H AGAP1 ABI3BP ZMYND8 ARL4C RPL23 KDM4B PTMA SEMA5A ADAMTS6 TRIO RPL38 RPS24 GFPT1 ABCA1 ADM ST3GAL1 DOCK5 COL6A2 UGDH LOC112694756
MTSS1 RPS11 RPL28 ERRFI1 SLC24A3 RPL11 LAMB3 FKBP10 RPLP1 NALF1 BTG1 PFKFB4 RPS15 KDM3A CD99 RPS20 DDX17 PDE10A ST13 MAP4 CD63 RPL19 RPS27A EFNA5 OAZ1

Gene set: Trifluridine_HS-578T
Trifluridine perturbation in HS-578T cell line (Tahoe Therapeutics)
